Organism: Homo sapiens
Source: Enrichr library L1000 Kinase and GPCR Perturbations
Set type: genes differentially expressed after knockdown, knockout, mutation or overexpression of the named gene
Resource: https://clue.io/

Up-regulated or higher (300):
ABCA2 ABCD4 ACBD4 ACKR5 ADAM20 ADAMTS13 ADRB1 ADRB3 AFF3 AGA AKAP7 AKIRIN2-AS1 ALDOAP2 ALX1 AMZ2 ANKMY1 ANKRD26 AOC4P APBB1 APOBEC3C APOBEC3G ARAP1 ARHGEF15 ARMC9 ARSD
ASIC2 ATF5 ATG10 ATRAID BABAM2 BTN2A3P C10orf95 CACNA1G CACNA1I CACNG1 CBFA2T2 CCDC33 CCDC57 CCS CCZ1 CD300C CDK20 CDX2 CEP162 CFAP410 CFAP70 CFAP74 CIRSR CNNM2 COLQ
CPLX2 CPVL CR1 CROCCP3 CRYGC CRYGD CTAGE11P DAB1 DCAF8 DCLK2 DCTN1 DDR1-DT DKFZP547G183 DMC1 DNAAF1 DNAH2 DNAJC13 DNAJC15 DNAJC4 DOC2A DOP1A DYNC2H1 EDEM1 EEF1A1 EFNB1
EIF4E2 ELAC1 EMID1 ENTPD2 EPO ERC2-IT1 ESRRB FAM149B1 FCAR FGF17 FLJ11292 FLT4 FOXL1 GIPC2 GLOD4 GLP1R GPATCH4 GPR3 GPR32 GRIN2C GSTA3 GUK1 H6PD HEMK1 HINFP
HOXD9 HR HRH2 HYDIN IDH3G IDUA IGH IL12B IL1RN IL36A IMPG2 KCNIP2 KCNJ9 KCNV2 KIF25 KRT33A KRT38 LAMTOR5 LARGE1 LARP7 LCT LIM2 LINC00472 LINC01565 LINC01587
LINC02249 LINC03124 LOC100128640 LOC100130331 LOC100294145 LOC100507009 LOC145678 LOC257152 LOC400084 LOC730227 LOC79015 LOC92249 LPAL2 LRIT1 LUZP2 MADCAM1 MAP3K12 MARCHF2 METTL25B MGAT3 MIP MMP27 MORC3 MPC2 MRNIP
MST1L MTHFSD MTMR8 MUSK MYF6 MYL5 MYLK MYO7A N4BP2L2-IT2 NAGLU NEURL1 NFRKB NIPAL3 NPAS1 NR6A1 NSD3 NUDT7 NUDT9 OBP2A OR7C1 OR7E24 PARN PART1 PCNX2 PDIA2
PDX1 PEX11A PFDN1 PHKA2 PHLDA3 PIGQ PIN4 PLA2G6 POLH PPIAL4A PRDX3 PRKCQ PSD PSG1 PSG3 PSMB1 PSMD4 RAB31 RAB40A RAD52 RBM17 RBPJL RCE1 RECK RIMS2
RIN1 RMND5B RNLS RPL13 RPL37 RPL39L RPLP2 RPS13 RPS19 RPS23 RPS29 RPS3A RUSF1 SARDH SARS2 SCN2B SDHC SEC31B SEMA4F SGCA SH2D1A SHBG SIRT5 SLC11A1 SLC14A2
SLC15A1 SLC24A1 SLC45A2 SLC4A5 SLC52A1 SLC5A4 SLC5A5 SLC9A5 SLC9A8 SLCO5A1 SLIT1 SLIT3 SMAD6 SMPD3 SOX15 SPAM1 SPATA31C2 SPN SPP1 SQOR ST3GAL5 STAMBPL1 STARD8 STX11 STXBP2
SUMO1 SYN3 SYT12 TAAR3P TACR2 TAFAZZIN TAS2R8 TBC1D29P TBX1 TCTN1 TFDP3 THAP3 THRA TKFC TLE6 TM9SF2 TMEM212 TMPRSS15 TMUB2 TNXB TP53I11 TPT1 TRAV8-3 TRBC2 TRIM48
TSPAN9 TSR2 TTC21B TTLL5 TTTY2 TUBG2 UTF1 UTY VPS39 VPS53 VPS9D1 WDR45 WNT8B WSCD2 XYLB ZCWPW1 ZIC4 ZNF236 ZNF337 ZNF484 ZNF529 ZNF75D ZNF76 ZNF79 ZNF839

Down-regulated or lower (300):
A4GNT, ABCF2, ABI3BP, ABL2, ACSM1, ACTR8, ACVR1B, ADAM22, ADAMTSL4, ADGRB3, AGBL3, AGGF1, AIRE, ANKLE2, ANKRD36BP2, ANKS1B, AP4E1, ARFGEF2, ARK2N, ASCL2, ATP6V0A2, B4GALT2, BAIAP2, BAZ2A, BICRA,
BID, BLTP3B, BMP3, BNIP1, BPESC1, BRAP, BTC, C14ORF56, CACTIN, CALCR, CAST, CATSPERB, CD58, CDCA8, CDH20, CDK13, CDK2, CDKN2A, CEBPB, CEP41, CEP72, CHAF1A, CHERP, CHM, CHRNB3,
CKAP5, CLDN14, CLDN9, CLN6, CLOCK, CLSPN, CMKLR2, CNGB1, CNTN6, COA7, COL19A1, COX10, CPSF4, CRCP, CRHR2, CRYGB, CYLC2, CYP2R1, CYTH3, DAP3, DBT, DDX10, DDX19A, DDX28, DDX54,
DGKE, DHX34, DKKL1, DNM1L, DR1, DRD1, DSCC1, DUS4L, E2F1, EEF1AKMT2, EFCAB14, ELL, EMC1, ERCC8, EXOC6B, EXOSC2, EXTL1, FAM13C, FAM20B, FANCA, FKBP15, FKRP, FSHR, GABPB1, GALR3,
GAPDH, GARNL3, GFM1, GFPT1, GIT2, GJA9, GNAS, GNRHR, GOSR2, GPHN, GPR107, GRIK3, GSG1, GSN-AS1, GTSE1, GUCA1B, H2BC11, H3-4, HGF, HIC1, HJURP, HLA-DRB4, HSD17B11, IFNA1, IFNA2,
IFRD2, IFT22, IFT56, IL12A, IL22, IL5RA, IPO9, IRGC, ISG20L2, KDM4B, KDM4D, KITLG, KMT2D, KNOP1, LARP4, LATS1, LFNG, LMTK2, LNPEP, MAP2, MAT2A, MCCC2, MCM3, MDH2, METTL13,
MGAT5, MLNR, MORC2, MPL, MUC1, MYC, MYO7B, NCKIPSD, NCLN, NELFA, NEUROG3, NOP16, NOVA2, NR2F6, NRDE2, NUFIP1, NUP188, NUP205, NUP50, OLAH, OMP, ONECUT1, OPN1SW, OR1E1, OR1G1,
OR2F2, OR7A10, OR7A17, OSGIN2, P2RX2, PA2G4, PAWR, PCDHGA11, PCDHGC3, PDC, PDE12, PDE4D, PLA2G2E, PMS2P4, POLR3E, POU1F1, PPARA, PPRC1, PRO2964, PRPS1L1, PSORS1C1, PSPN, PTPN1, PTPN21, PURG,
PWP1, PWP2, RAB3GAP2, RASAL2, RBM19, RBMY2FP, RFC2, RFPL1, RHEB, RHOG, RNF32, RNF4, RNF8, RPE65, RPL23A, RPL30, RPLP0, RPS15A, RPS4X, RRP8, RUNX1, SART3, SBF1, SBSPON, SCLY,
SCN7A, SCRN3, SENP5, SF3A3, SHH, SIGLEC8, SIK2, SIRT4, SLC12A4, SLC17A2, SLC25A30, SLC25A31, SLC25A42, SLC2A4, SLC8A1, SLC9A3, SMC4, SMG7, SMURF1, SP3P, SPO11, SPRYD7, SRPK1, SSTR1, STK25,
SUGP2, SUPT16H, TACC3, TBC1D30, TCP10L, TDRD1, TFR2, TIMELESS, TJP1, TMEM97, TNFRSF21, TNNI3K, TOMM70, TONSL, TOP3A, TPI1, TRAF3, TRAIP, TRIM23, TRMT1, TRPM3, TSBP1, TSR1, TSSK1B, TSSK2,
UBAC1, UBAP2L, UBE3A, UGDH, UIMC1, URB1, USP22, UTP20, WAPL, WIZ, XPO6, ZBTB33, ZBTB7A, ZC3H11A, ZCCHC4, ZFAND3, ZNF197, ZNF234, ZNF343, ZNF407, ZNF480, ZNF668, ZNF695, ZNF696, ZNF771

Gene list: PIM1 knockdown 96h HT29
